Rucaparib (phosphate)_NCI-H596
Homo sapiens, Harmonizome dataset Tahoe Therapeutics Tahoe 100M Perturbation Atlas

Rucaparib (phosphate) perturbation in NCI-H596 cell line (Tahoe Therapeutics)

Set type: drug perturbation
Association: gene-drug perturbation associations by differential expression of gene following drug perturbation
Measurement: gene expression by RNA-seq

Increased expression (100):
- FN1 (fibronectin 1)
- HELZ (helicase with zinc finger)
- USP3 (ubiquitin specific peptidase 3)
- ITGB1 (integrin subunit beta 1)
- HSP90AB1 (heat shock protein 90 alpha family class B member 1)
- SLC2A3 (solute carrier family 2 member 3)
- HSP90AA1 (heat shock protein 90 alpha family class A member 1)
- KPNB1 (karyopherin subunit beta 1)
- JARID2 (jumonji and AT-rich interaction domain containing 2)
- RPL13A (ribosomal protein L13a)
- NAP1L1 (nucleosome assembly protein 1 like 1)
- BTAF1 (B-TFIID TATA-box binding protein associated factor 1)
- PTPRM (protein tyrosine phosphatase receptor type M)
- PGK1 (phosphoglycerate kinase 1)
- RBPJ (recombination signal binding protein for immunoglobulin kappa J region)
- RPL11 (ribosomal protein L11)
- AREG (amphiregulin)
- RPL35A (ribosomal protein L35a)
- ANKRD11 (ankyrin repeat domain 11)
- PSMD14 (proteasome 26S subunit, non-ATPase 14)
- MAP4K5 (mitogen-activated protein kinase kinase kinase kinase 5)
- RBM39 (RNA binding motif protein 39)
- KMT2E (lysine methyltransferase 2E (inactive))
- ZNF292 (zinc finger protein 292)
- BHLHE40 (basic helix-loop-helix family member e40)
- ZNF654 (zinc finger protein 654)
- MDM2 (MDM2 proto-oncogene)
- ELL2 (elongation factor for RNA polymerase II 2)
- BTBD9 (BTB domain containing 9)
- MRTFA (myocardin related transcription factor A)
- H3-3B (H3.3 histone B)
- DYRK1A (dual specificity tyrosine phosphorylation regulated kinase 1A)
- LUC7L3 (LUC7 like 3 pre-mRNA splicing factor)
- ZFAND3 (zinc finger AN1-type containing 3)
- RPS27 (ribosomal protein S27)
- PKM (pyruvate kinase M1/2)
- MT2A (metallothionein 2A)
- MYL12B (myosin light chain 12B)
- SLC25A36 (solute carrier family 25 member 36)
- SMC4 (structural maintenance of chromosomes 4)
- HNRNPU (heterogeneous nuclear ribonucleoprotein U)
- SETD5 (SET domain containing 5)
- PPFIBP1 (PPFIB scaffold protein 1)
- VMP1 (vacuole membrane protein 1)
- HNRNPA2B1 (heterogeneous nuclear ribonucleoprotein A2/B1)
- MAGI2 (membrane associated guanylate kinase, WW and PDZ domain containing 2)
- NAMPT (nicotinamide phosphoribosyltransferase)
- S100A9 (S100 calcium binding protein A9)
- USP34 (ubiquitin specific peptidase 34)
- RICTOR (RPTOR independent companion of MTOR complex 2)
- SPAG9 (sperm associated antigen 9)
- ERRFI1 (ERBB receptor feedback inhibitor 1)
- RPL5 (ribosomal protein L5)
- IGFBP3 (insulin like growth factor binding protein 3)
- RLF (RLF zinc finger)
- FLNB (filamin B)
- RNF145 (ring finger protein 145)
- IQGAP1 (IQ motif containing GTPase activating protein 1)
- AP3B1 (adaptor related protein complex 3 subunit beta 1)
- RNMT (RNA guanine-7 methyltransferase)
- NUP153 (nucleoporin 153)
- SNX9 (sorting nexin 9)
- ROBO2 (roundabout guidance receptor 2)
- PDIA6 (protein disulfide isomerase family A member 6)
- NKD1 (NKD inhibitor of Wnt signaling pathway 1)
- RERE (arginine-glutamic acid dipeptide repeats)
- RPL26 (ribosomal protein L26)
- ERO1A (endoplasmic reticulum oxidoreductase 1 alpha)
- SBF2 (SET binding factor 2)
- RTN4 (reticulon 4)
- SERPINE2 (serpin family E member 2)
- NPC1 (NPC intracellular cholesterol transporter 1)
- NUCKS1 (nuclear casein kinase and cyclin dependent kinase substrate 1)
- ZMYM2 (zinc finger MYM-type containing 2)
- IER3 (immediate early response 3)
- ZNF148 (zinc finger protein 148)
- MKLN1 (muskelin 1)
- CCNI (cyclin I)
- ACTG1 (actin gamma 1)
- ANKRD12 (ankyrin repeat domain 12)
- PABPC1 (poly(A) binding protein cytoplasmic 1)
- TAS2R14 (taste 2 receptor member 14)
- NFAT5 (nuclear factor of activated T cells 5)
- SERPINE1 (serpin family E member 1)
- NUMB (NUMB endocytic adaptor protein)
- PTK2 (protein tyrosine kinase 2)
- TRIO (trio Rho guanine nucleotide exchange factor)
- PLOD2 (procollagen-lysine,2-oxoglutarate 5-dioxygenase 2)
- DCBLD2 (discoidin, CUB and LCCL domain containing 2)
- RPS12 (ribosomal protein S12)
- COG5 (component of oligomeric golgi complex 5)
- AHNAK (AHNAK nucleoprotein)
- KTN1 (kinectin 1)
- DST (dystonin)
- FBXO11 (F-box protein 11)
- CXCL8 (C-X-C motif chemokine ligand 8)
- ANXA2 (annexin A2)
- DNAJC5 (DnaJ heat shock protein family (Hsp40) member C5)
- IMMP2L (inner mitochondrial membrane peptidase subunit 2)
- IGF2 (insulin like growth factor 2)

Decreased expression (86):
MYO1E, TMSB10, HMGA2, MYOF, CD55, GPRC5A, ALCAM, LAMA4, PRKCA, ERC2, EXT1, AGAP1, PLCB1, COL5A1, GBE1, ZSWIM6, RAD51B, PARD3, EFNA5, PTMA, TPM4, MYO6, PITPNC1, HNRNPC, RPS13,
MACF1, VCL, FHIT, TTC3, RPL23, ZBTB20, EGR1, GAPDH, LRRFIP1, RPS19, TPT1, EPS8, NDRG1, SIPA1L3, EGFR, CANX, RPL34, LDHA, MCL1, RPS6, HSP90B1, SLTM, RUNX1, NALF1, RABGEF1,
RPL15, GOLGA4, RPS8, SAMD4A, LAMB3, PSD3, PDE10A, ASPH, RPS25, CDH13, IGF2BP2, STC1, PRRC2C, MAP4K4, SMYD3, KCNMA1, FNDC3B, CD44, PDE4D, VIM, GPC6, FTL, RPS3, DIAPH2, SEMA3A,
GLG1, P4HA1, NAV2, ENO1, YBX3, DSCAM, TOP1, RPL12, RPLP1, RPL37A, B2M
